CPC006 LOVO 6H-BRD-K04853698-10.0
Homo sapiens, Enrichr library LINCS L1000 Chem Pert

Set type: genes differentially expressed after treatment with a drug or compound
Resource: https://clue.io/

Up-regulated or higher (169):
VAV3, EPHX2, NCR1, C3orf52, PRKAG2, DRD1, DDX31, CBLL1, ATP2B1, APBA1, OGFRL1, DSG2, LINC00597, CRISP1, CYP3A43, UBQLN2, CTF1, CACNG4, ATP11A, CAPN10, HSD17B11, NOTCH1, ERG, CLDN7, DICER1,
JPT2, PPP1CA, OVOL1, C11orf71, PATJ, HDC, RAP1GAP, NABP1, TP53BP1, SYK, ANP32A, ARSD, APEH, ATP5F1D, DCUN1D4, BAP1, DTX2, GOLGA2, ATXN10, POLR2I, CDC40, GNS, LILRB3, AGL, ETV2,
QKI, CFH, HDAC6, SMC1A, DLGAP4, HNF4G, GNLY, TBKBP1, FAAP100, CPS1, ACTG1, ARHGAP33, ANK1, AQP1, PRCP, ABCA5, GTF2H2B, ARID5B, HLF, CBFA2T3, HLA-C, ASIC2, DPM2, EN1, AAK1,
PWP1, CALU, GZMA, INTS9, CORIN, C2orf42, DCAF11, KCNK1, ABAT, TRIM13, DDX28, AGGF1, ARHGAP35, NHLRC2, CACNA1B, NOS3, ALDH18A1, ARHGAP28, RHOV, CCDC59, GULP1, CXCR5, HFE, AIRIM, ANGPTL2,
IL13RA1, CACYBP, ESR1, BATF, EDEM3, PHKB, AMACR, DUSP5, CACNG5, ADAMTS7, KDM3A, CREB1, COL1A1, NAXD, ADCYAP1, CARMIL1, GABRB3, ADRA2A, PTPRF, ADH5, HSF1, GRIK1, AK2, NIPSNAP1, H2AC11,
EHD1, CBFA2T2, CENPF, ARHGEF3, CASP1, ASMT, CAV2, GLP2R, CTTN, EPHA3, GABBR2, NR0B2, DNTTIP2, AP2S1, BHLHE40, STX1A, EMC7, GTF3C5, ATXN2L, ANKRD10, VWA7, DERA, CCL25, DHTKD1, GPR107,
AVP, ARIH1, TMEM97, FPGS, CCR9, REG1CP, C6orf62, COPZ2, PAX8, C5, CD4, UBE2C, ENTREP3, B9D2, PTPRC, HIGD1B, ASAP3, TCERG1, FDFT1

Down-regulated or lower (114):
ABCC6, ABCC8, ACOT7, ACTR5, ADI1, ADM, ADSS2, AGGF1, ANKRD2, AP4S1, APAF1, APC2, ARHGDIB, ASF1A, ASS1, ATP5MJ, ATP6V1D, ATRX, BAD, BCKDHB, BCLAF1, BMP8B, BTN3A1, C6orf120, CACNB2,
CALR, CANT1, CASKIN2, CASP3, CASP7, CAST, CBLB, CCNC, CCNK, CD47, CD68, CD80, CDC14A, CDC25A, CDC27, CDH18, CEP97, CETP, CHRNA4, CHST3, CIAO3, CKLF, COASY, COX11, CRB1,
CRY2, CRYBB1, CSGALNACT2, DAXX, DDX47, DEGS1, DICER1, DLG4, DNAH3, DNAJC4, DPP4, DUSP7, EBP, EGFR, ELMO1, EPRS1, EZR, FBLN2, FCER2, FERMT2, FGFR3, FKBP1A, GABBR1, GABRP, GFI1B,
GK, GPATCH3, GPR25, GTF2A1, GUCY1A2, H2AC8, H2BC12, HILPDA, HUS1, IFT81, IQGAP1, ITCH, KIFBP, LSR, MACF1, MAPKAPK5, MYL9, NGRN, OR7C1, OXCT1, PCM1, PIGB, PKLR, PMM2, PREPL,
PTK2, RAB11FIP2, REEP4, RREB1, SACK1E, SMARCA4, SNX13, STAT5B, SUGCT, TFDP1, TGFBR2, TIMM17B, TRIB1, UGDH
